CRCGN015_HEPG2_48H:M04
Homo sapiens, Harmonizome dataset Carcinogenome Chemical Perturbation Carcinogenicity Signatures

dimethyl hydrogen phosphite 100.3 um perturbation at 48 h in HEPG2 (Carcinogenome)

Set type: small molecule perturbation
Association: gene-small molecule perturbation associations by differential expression of gene following small molecule perturbation
Measurement: gene expression by L1000 assay

Increased expression (5):
ABHD4, UBE2A, GABPB1, SLC25A5, TBXA2R

Decreased expression (2):
- HSPB1 (heat shock protein family B (small) member 1)
- PECR (peroxisomal trans-2-enoyl-CoA reductase)
